Organism: Homo sapiens
Source: Harmonizome dataset Tahoe Therapeutics Tahoe 100M Perturbation Atlas
Set type: drug perturbation
Association: gene-drug perturbation associations by differential expression of gene following drug perturbation
Measurement: gene expression by RNA-seq

Increased expression (100):
- SCD (stearoyl-CoA desaturase)
- DST (dystonin)
- HSPA5 (heat shock protein family A (Hsp70) member 5)
- SPAG9 (sperm associated antigen 9)
- ERO1A (endoplasmic reticulum oxidoreductase 1 alpha)
- TMSB4X (thymosin beta 4 X-linked)
- CANX (calnexin)
- RASSF8 (Ras association domain family member 8)
- NFAT5 (nuclear factor of activated T cells 5)
- GNPDA1 (glucosamine-6-phosphate deaminase 1)
- EFNA5 (ephrin A5)
- PGK1 (phosphoglycerate kinase 1)
- KDM3A (lysine demethylase 3A)
- HNRNPA2B1 (heterogeneous nuclear ribonucleoprotein A2/B1)
- TPT1 (tumor protein, translationally-controlled 1)
- PTMA (prothymosin alpha)
- CLIP2 (CAP-Gly domain containing linker protein 2)
- EEF1A1 (eukaryotic translation elongation factor 1 alpha 1)
- ERRFI1 (ERBB receptor feedback inhibitor 1)
- MINDY2 (MINDY lysine 48 deubiquitinase 2)
- ARRDC3 (arrestin domain containing 3)
- EPHA4 (EPH receptor A4)
- HNRNPU (heterogeneous nuclear ribonucleoprotein U)
- MACF1 (microtubule actin crosslinking factor 1)
- HOOK2 (hook microtubule tethering protein 2)
- TNS3 (tensin 3)
- SOD2 (superoxide dismutase 2)
- ESYT2 (extended synaptotagmin 2)
- KCNMA1 (potassium calcium-activated channel subfamily M alpha 1)
- CALR (calreticulin)
- HNRNPH1 (heterogeneous nuclear ribonucleoprotein H1)
- TRIO (trio Rho guanine nucleotide exchange factor)
- NAMPT (nicotinamide phosphoribosyltransferase)
- SQSTM1 (sequestosome 1)
- MAP1LC3B (microtubule associated protein 1 light chain 3 beta)
- LRRC49 (leucine rich repeat containing 49)
- EEF2 (eukaryotic translation elongation factor 2)
- TMEM123 (transmembrane protein 123)
- MYOF (myoferlin)
- MYH9 (myosin heavy chain 9)
- BNIP3L (BCL2 interacting protein 3 like)
- WSB1 (WD repeat and SOCS box containing 1)
- SLK (STE20 like kinase)
- PPP2R2A (protein phosphatase 2 regulatory subunit Balpha)
- PTPRJ (protein tyrosine phosphatase receptor type J)
- EIF1 (eukaryotic translation initiation factor 1)
- BZW1 (basic leucine zipper and W2 domains 1)
- PLK2 (polo like kinase 2)
- SERINC1 (serine incorporator 1)
- FNIP1 (folliculin interacting protein 1)
- YEATS2 (YEATS domain containing 2)
- DLG1 (discs large MAGUK scaffold protein 1)
- LOXL2 (lysyl oxidase like 2)
- DDIT4 (DNA damage inducible transcript 4)
- PPP1R15A (protein phosphatase 1 regulatory subunit 15A)
- HDAC9 (histone deacetylase 9)
- APP (amyloid beta precursor protein)
- CAMTA1 (calmodulin binding transcription activator 1)
- DENND1A (DENN domain containing 1A)
- EIF4H (eukaryotic translation initiation factor 4H)
- BIRC2 (baculoviral IAP repeat containing 2)
- RAB1A (RAB1A, member RAS oncogene family)
- NUP58 (nucleoporin 58)
- DOCK11 (dedicator of cytokinesis 11)
- YWHAQ (tyrosine 3-monooxygenase/tryptophan 5-monooxygenase activation protein theta)
- ADAM10 (ADAM metallopeptidase domain 10)
- CNOT1 (CCR4-NOT transcription complex subunit 1)
- CSMD3 (CUB and Sushi multiple domains 3)
- EIF4A2 (eukaryotic translation initiation factor 4A2)
- HNRNPA1 (heterogeneous nuclear ribonucleoprotein A1)
- KRT18 (keratin 18)
- SDK1 (sidekick cell adhesion molecule 1)
- PFKFB4 (6-phosphofructo-2-kinase/fructose-2,6-biphosphatase 4)
- YWHAG (tyrosine 3-monooxygenase/tryptophan 5-monooxygenase activation protein gamma)
- CNBP (CCHC-type zinc finger nucleic acid binding protein)
- OGA (O-GlcNAcase)
- ABTB2 (ankyrin repeat and BTB domain containing 2)
- RAI1 (retinoic acid induced 1)
- MGAT5 (alpha-1,6-mannosylglycoprotein 6-beta-N-acetylglucosaminyltransferase)
- WASF2 (WASP family member 2)
- ANLN (anillin, actin binding protein)
- HNRNPK (heterogeneous nuclear ribonucleoprotein K)
- MARCHF6 (membrane associated ring-CH-type finger 6)
- MLLT10 (MLLT10 histone lysine methyltransferase DOT1L cofactor)
- GANAB (glucosidase II alpha subunit)
- MBNL2 (muscleblind like splicing regulator 2)
- SCAF4 (SR-related CTD associated factor 4)
- PYGL (glycogen phosphorylase L)
- ZNF292 (zinc finger protein 292)
- HELZ (helicase with zinc finger)
- VEGFA (vascular endothelial growth factor A)
- FXR1 (FMR1 autosomal homolog 1)
- ANXA2 (annexin A2)
- KLF6 (KLF transcription factor 6)
- SMAD3 (SMAD family member 3)
- GBE1 (1,4-alpha-glucan branching enzyme 1)
- SMG1 (SMG1 nonsense mediated mRNA decay associated PI3K related kinase)
- YWHAE (tyrosine 3-monooxygenase/tryptophan 5-monooxygenase activation protein epsilon)
- HLA-B (major histocompatibility complex, class I, B)
- TTC3 (tetratricopeptide repeat domain 3)

Decreased expression (100):
GAPDH, VIM, MT2A, TMSB10, HSP90AA1, UBC, PSD3, POTEF, PHLDB2, MT1E, LOC112694756, TXNRD1, SERPINA3, SEMA3A, STAT1, ACTG1, GPRC5A, TNFRSF6B, GCLM, IGF2BP3, NUCKS1, SLC20A1, ZMYND8, KMT2E, EGR1,
SMC4, ADGRG6, PTPN12, CENPF, PHLDA1, RPL23, SMURF2, TOP2A, SON, S100A10, SDCCAG8, SRRM2, WWTR1, EMP1, WARS1, IMMP2L, ENO1, SPRY4, EIF2AK2, ASPM, MT1X, SEPTIN7, RPLP1, BCAR3, DDX60L,
NPM1, RIGI, TFPI, ATRX, TPI1, PRRC2C, DARS1, RPS27A, MYADM, SYNE2, PKM, NFE2L2, IGF2BP2, BRAF, BPTF, FERMT1, HSPD1, DNTTIP1, EIF4G3, FTL, CCT4, S100A6, CCDC88A, SHC1, POLR2A,
RAPGEF6, RPL28, ASAP1, EIF4A1, AP3B1, ERCC1, RPLP2, THSD4, RPS24, PFN1, P4HB, USP34, CHD9, HMGA1, JMJD1C, TNFRSF10D, NCEH1, CDC42BPA, PARP14, PDIA3, CAP1, EIF5B, CDK6, HELZ2, PHF21A

Set: Aprepitant_MIA PaCa-2
Aprepitant perturbation in MIA PaCa-2 cell line (Tahoe Therapeutics)
